# AE-70-QB23_10uM

Organism: Homo sapiens
Source: Harmonizome dataset NIBR DRUG-seq U2OS MoA Box Gene Expression Profiles
Set type: drug perturbation
Association: gene-drug perturbation associations by differential expression of gene following drug perturbation
Measurement: gene expression by RNA-seq

Dose=10uM, Trifluperidol targeting CYP2D6 (Novartis, 5567)

Increased expression (1):
VIM

Link: https://pubchem.ncbi.nlm.nih.gov/compound/5567
